Organism: Mus musculus (genes given as human orthologs)
Source: ChEA3 benchmark signatures
Content: genes that go down after a single transcription factor is knocked out, knocked down or overexpressed (GEO study)

Genes (278):
AXL, FXYD6, LPL, ACTN2, CAV3, SCX, UBXN1, MTCH1, CHRNB1, CCL5, TDRD7, GADD45G, LARS1, LGALS3, PRNP, HSPH1, H2BC11, CCL7, USE1, KRTCAP2, ATP5PD, TPPP3, H3C6, IDH3G, H2BC6,
TRIM54, CDC42EP3, MT-CYB, SAMD9L, ATP2A2, COA3, COX8BP, H2BC7, UQCR10, CCDC134, COPS9, SNHG12, PPIC, RPL35, HSPB2, NDUFS7, PVALB, MUSTN1, REEP5, ATAD3A, TNFAIP1, TMEM11, MYH1, NDUFA13, COX4I1,
RPL39, MAGED2, FAM78A, RPA1, HSPB8, TRIM25, ATF5, USP18, ATF4, KLHL40, TCEAL5, CHCHD10, AARS1, SNHG5, UQCRC2, UBB, PDLIM3, IFITM2, ADORA1, PDLIM4, MYL1, HSPB3, H2BC12, IFITM3, MITD1,
EGR1, RPS7, ZFAND2A, COX5A, HIGD2A, GPX4, ATP5MC3, CDKN1C, CKM, TCAP, KLF5, SSU72, WSB2, CDV3, H2BC4, EIF5, H4C8, NUPR1, ISCU, IFI27, TMEM109, COX14, H2BC15, VPS37B, NDUFA9,
MYL4, BGN, TIMP1, EIF3F, RTN2, SVBP, PSMC4, ALDOA, LMOD3, IGFBP5, HYPK, MYH8, KLHL41, UBA52, RPL32, SAP30, DDX24, NDUFAB1, MRPL30, MYOG, CRYAB, GNPTG, AIF1L, H2AC20, IRGM,
PGS1, CKB, ADPRH, H1-2, HRC, H2BC14, RPL18A, ENDOD1, CASQ2, H2AC7, ASNS, EIF1, FAM171A2, TNNC2, MYL11, DDIT4L, ISG15, SERF2, HERPUD1, SSR4, MB, RNPEPL1, IRF4, MEF2C, SELENOS,
HINT2, CHRNG, CHAC1, TALDO1, DNTTIP1, ACTN3, TUBA1A, NDUFS3, EEF1G, UBA7, TNNI2, XBP1, CAVIN4, IFIT3, PTTG1IP, CRIP2, MYMK, ATP5F1D, IFITM1, ADSS1, FGF21, NDUFA6, H4C9, GAMT, INPPL1,
LGALS3BP, PSMC3, RPS5, EIF4EBP1, RHBDF1, OLFM1, UQCC2, CAMK2N2, UTP11, CYB5R1, RPS10, MID1IP1, PSAT1, AGRN, ACTA1, FARSB, TSPO, CD164, B2M, S100A10, MT1A, ATP5F1B, SPARC, PHF10, TNNT3,
CSNK2A2, TRIM26, TPM2, SHISA5, MRPL53, ENO3, STAT1, EHD4, HSPB1, H4C11, LITAF, CACNG1, PDLIM1, RPL23, SRPK3, DAG1, GRN, RPL27A, NDUFA3, RPLP1, ATP6V1E1, CD151, PRKAR1A, CENPB, PPP1R14B,
TMEM147, SOD2, OXCT1, SIVA1, H2AC13, NDUFV1, H2BC9, DES, RPS13, EIF3D, NDUFA5, DHRS7C, TMEM182, CMPK2, GPNMB, STRAP, LY6E, TNNC1, ACTC1, FKBP11, ANTKMT, RPL10A, CHRNA1, COX6A2, PGAM2,
RPS12, BAG1, GARS1, MX2, UNC45B, BST2, GBP3, ASB2, SLC25A3, CD81, CDKN1A, H4C1, EIF2AK2, AAMDC, TRIB3, NDUFV2, MCRIP1, OGFR, TUBB6, DDIT3, TMBIM4, PCBP4, TMBIM6, POPDC2, TNNI1,
MRPS34, RSAD2, TMEM38A

Experiment: GATA4 OE MOUSE GSE66016 CREEDSID GENE 2657 DOWN
